CPC013 ASC 24H-hy-10181-10.0
Homo sapiens, Enrichr library LINCS L1000 Chem Pert

Set type: genes differentially expressed after treatment with a drug or compound
Resource: https://clue.io/

Up-regulated or higher (84):
MPP3, ABCE1, IL17RC, HOXD11, ITIH4, RRN3, HUS1, NR0B2, IL1R1, DYNC1LI2, ERG28, FN1, AURKA, DDB2, GJD2, DNASE2, GTF2H2B, NRTN, SPAG7, CCKAR, CYSLTR2, CMAS, CCNC, DTL, GPR6,
C6orf62, DSTNP2, PLA2G2E, ICOS, LPAR2, GCAT, KCNF1, BTBD3, ALDOA, IPPK, IL1R2, TMEM267, BAZ2B, IFT81, CCDC81, INPP5B, ABI3BP, EMILIN1, COX7A2, FBXO24, NR3C1, XK, CLEC1B, ATP6V0E1, INF2,
API5, NTRK2, CREBBP, INHBE, TP53BP1, COMT, NR0B1, DGCR6L, TRAP1, PKP3, GAL, DNAJB2, DLGAP2, MTF2, CALCB, PTK2B, APRT, ATP2B3, ARID1A, CCDC91, CRBN, ATP6V1C1, TRBV10-2, KLHL27, CREB1,
EXT1, ABI2, CCT6A, CYLC1, FDPS, GART, KAZALD1, NRSN2, ASGR1

Down-regulated or lower (83):
ACAA2, ACTB, AIMP2, AKR1B1, ALG12, AMD1, ANXA11, APEH, ARHGAP25, ARHGAP33, ASMTL, ASPH, ATF4, AVEN, BAD, BCLAF1, BLCAP, CACNA1I, CACNG4, CACNG5, CAPN10, CARMIL1, CDC40, CENPA, CEP68,
CEP72, CES3, CHD8, CHD9, CHRNA4, CLCNKB, CLU, COG7, COL18A1, COPZ1, CPNE6, CREG1, CSNK2A2, CTBP2, DAXX, DDOST, DLEC1, DNAJC1, DPYD, DUSP3, EIF2B3, ENSA, ERVMER34-1, FAM149B1, FGF1,
GCLC, GLP2R, GRN, GSTM1, HAGH, HBB, HCRTR2, HERC6, HNRNPAB, KLHL23, LAGE3, MIA2, MYL9, NPRL3, NRIP1, NUP133, PCLAF, PIGB, PNKP, POU5F1P4, PPWD1, PSMC6, PTPN21, RIDA, SH3BP5,
SHTN1, SLC5A6, SMG7-AS1, STAT5B, TBXA2R, TIMM17B, URI1, YJU2
